Gene set: CRCGN015_MCF10A_48H:K12
Species: Homo sapiens
Database: Harmonizome dataset Carcinogenome Chemical Perturbation Carcinogenicity Signatures
Description: wortmannin 1.11 um perturbation at 48 h in MCF10A (Carcinogenome)
Set type: small molecule perturbation
Association: gene-small molecule perturbation associations by differential expression of gene following small molecule perturbation
Measurement: gene expression by L1000 assay

Increased expression (18):
CNPY3, RIC8A, PHKA1, SMPD4, SIRT3, PGGHG, CLN6, ARHGDIB, FZD1, COL4A1, NCAPH, RELB, MUTYH, QTRT2, CHMP6, FAM193A, NAP1L4, ABCC10

Decreased expression (26):
MSMO1 DECR1 ADH5 STAT1 PPP2R5E RGS2 PEX2 RPS5 PCBD1 GDE1 UBE2W PPIP5K1 PPARG LYRM1 BNIP3L ALDOC ZNF226 MBD5 GLRX ELP4 AKR1C3 S100A8 FAH SNX2 STXBP2
SCAND1
